BRD-K26822808_-666_A375_6.0_h_10.0_um
Homo sapiens, Harmonizome dataset LINCS L1000 CMAP Signatures of Differentially Expressed Genes for Small Molecules

Set type: small molecule perturbation
Association: gene-small molecule associations by differential expression of gene following small molecule perturbation
Measurement: gene expression by L1000 assay

Increased expression (30):
- AMIGO2 (adhesion molecule with Ig like domain 2)
- BASP1 (brain abundant membrane attached signal protein 1)
- BLVRB (biliverdin reductase B)
- CA1 (carbonic anhydrase 1)
- CA12 (carbonic anhydrase 12)
- CAMK2N1 (calcium/calmodulin dependent protein kinase II inhibitor 1)
- CD36 (CD36 molecule (CD36 blood group))
- CHI3L1 (chitinase 3 like 1)
- COL7A1 (collagen type VII alpha 1 chain)
- CXCL10 (C-X-C motif chemokine ligand 10)
- CXCL13 (C-X-C motif chemokine ligand 13)
- DRC9 (dynein regulatory complex subunit 9)
- DUSP5 (dual specificity phosphatase 5)
- F3 (coagulation factor III, tissue factor)
- GBP1 (guanylate binding protein 1)
- GZMA (granzyme A)
- HRH1 (histamine receptor H1)
- KLK10 (kallikrein related peptidase 10)
- NAMPT (nicotinamide phosphoribosyltransferase)
- NPR3 (natriuretic peptide receptor 3)
- PAEP (progestagen associated endometrial protein)
- PI3 (peptidase inhibitor 3)
- S100A12 (S100 calcium binding protein A12)
- S100A8 (S100 calcium binding protein A8)
- S100A9 (S100 calcium binding protein A9)
- SLC1A3 (solute carrier family 1 member 3)
- SNCA (synuclein alpha)
- SPINK2 (serine peptidase inhibitor Kazal type 2)
- TGM2 (transglutaminase 2)
- TMEM158 (transmembrane protein 158)

Decreased expression (20):
- PPARG (peroxisome proliferator activated receptor gamma)
- ANXA3 (annexin A3)
- ADIRF (adipogenesis regulatory factor)
- TSPAN8 (tetraspanin 8)
- CRABP1 (cellular retinoic acid binding protein 1)
- LAMP5 (lysosome associated membrane protein 5)
- AHR (aryl hydrocarbon receptor)
- GOLGA8A (golgin A8 family member A)
- IGL (immunoglobulin lambda locus)
- LGALS3BP (galectin 3 binding protein)
- SORL1 (sortilin related receptor 1)
- 1060P11.3
- GOLGA8B (golgin A8 family member B)
- GOLGA8H (golgin A8 family member H)
- RGS5 (regulator of G protein signaling 5)
- ALB (albumin)
- ITGA4 (integrin subunit alpha 4)
- F2RL1 (F2R like trypsin receptor 1)
- CYP4B1 (cytochrome P450 family 4 subfamily B member 1)
- SYBU (syntabulin)
